Organism: Homo sapiens
Source: Harmonizome dataset NIBR DRUG-seq U2OS MoA Box Gene Expression Profiles
Set type: drug perturbation
Association: gene-drug perturbation associations by differential expression of gene following drug perturbation
Measurement: gene expression by RNA-seq

Increased expression (151):
PHPT1, SSR4, SEC61A1, RPS15, COX8A, SNRPB, HSD17B10, RPL37A, PASD1, OLFML3, NDUFA11, PRAF2, P4HB, APEH, VTA1, GNA12, TRIM56, RPL18A, LGALS1, TMEM258, MCM4, RABAC1, SSNA1, UQCR11, AGTRAP,
NDUFB10, RHOG, PPDPF, CTSA, FTL, EIF5AL1, CST3, PQBP1, PAFAH1B3, RPL28, CDC20, AXL, NDUFA3, RPS5, TNIP1, EIF4EBP1, DENND10, C12orf57, RPS27, BCL7C, SNX8, MICOS13, FAU, ZNRD2, RPL15,
GIT1, POLR2L, SCAND1, SELENOM, PFN1, PLEC, MFAP2, APRT, COX6B1, MPV17, S100A6, MMP14, PCOLCE, SSC4D, TMEM214, HIGD2A, A1BG, TIMM17B, NPLOC4, NME1, TMEM9, KRT81, FAM50A, PLCB3, NDUFA13,
MOGS, POLR2E, ATOX1, EIF3G, TRIB3, MED25, AP2S1, KRT13, M6PR, FADS2, TIMP1, FIBCD1, EGFL7, NVL, MTA3, RPL41, PSMD12, MYDGF, GADD45GIP1, TMEM109, GNA11, RNASEK, SNRPD2, KEAP1, PYCR1,
GSTP1, RPL18, TBCB, LAMTOR1, SYNPO, DOK7, RPL35A, SORBS3, PRDX5, ECI1, PPP1R35, PEX14, CAVIN1, TMEM256, HSPA4, TRMT112, ECHS1, WDR46, FKBP2, METRN, NOP10, NCSTN, HYAL2, PDGFRB, HMGA1,
GAPDH, S100A9, CORO1C, KRT17, METTL26, NDUFB7, C19orf33, ATP5F1D, MICALL1, RPLP2, CORO1B, TMEM160, ISG15, FES, SELENOW, MT1E, DPM3, RAD9A, IKBKG, ELOVL1, MAP7D1, ALKBH7, DNAJB12, CIB1, SSR2,
BLVRB

Decreased expression (353):
ACTG1, EZHIP, NDN, FAM168B, PRAME, GNAS, PARK7, NME1-NME2, DERL2, HNRNPD, ATP5PF, OGFOD3, ID3, CALM2, RPL3, PGK1, MFF, TPM1, CDK4, EIF2S1, KIF3B, KTN1, DHRS2, RPL27A, MTCH1,
CENPF, EIF3L, HNRNPAB, MRPS10, DYNLL1, CCZ1B, ID1, RPS4X, LAMTOR5, NPC2, CDK5RAP3, FADD, SMAD2, SRP14, TXNL4A, NLRP2B, BCCIP, SMIM13, XRCC6, COX5A, TMX2, PIP5K1A, MAP2K1, NNMT, CLPTM1L,
DDX5, FSTL1, CRADD, SUPT4H1, PCLAF, JPT2, MAGEA1, MAGEA3, TP53BP1, RPS23, PABPC4, AGBL5, MDP1, WDR45B, SLC25A32, GINS2, EEF1A1, SRPK2, DROSHA, AMPH, FOXK2, RAB5IF, STAMBP, KPNA2, SUMO2,
TTC23, TUBA1C, EIF3B, ARPC2, ALKBH3, RPL34, RSL24D1, PRPF40B, UBE2E3, TRIP13, FKBP3, CYFIP1, LDHB, VCP, TPT1, TMEM106C, HSPA1A, SNRPA1, NSUN2, SH3RF2, STMN1, MUSK, RRM2, PRIM2, CMAS,
ARPC1A, KLHL7, RPS20, VPS26A, UBAC1, NFKBIA, RUFY1, MCM10, EIF4G2, RNF115, SMYD2, DHX9, SPG21, SPECC1L, RPS17, YBX1, SKA3, NCOA4, OTULIN, HSD17B14, MPC1, RPL9, MAGEF1, TRIR, SLC25A5,
RPS8, ADORA2B, TMED3, CHCHD1, CCT6A, POLR2G, NSMCE4A, RPL27, ZNF302, RPL12, MAP1LC3B, COTL1, SART3, DNPEP, RPS12, GID8, UACA, ADIPOR1, NPM1, NDUFAB1, EPDR1, CD99, PRCC, SUCLG1, SOD1,
MMADHC, RTF2, HNRNPA1, TSPAN3, IGFBP7, SEC61A2, ARHGEF11, MAF, CWC27, PPP1R12C, ELAVL1, BTN3A3, PINK1, RNF11, RPL6, LTAP1, CTPS1, DPYSL4, NSD2, SOWAHC, RAB3B, MRPL30, RPL17-C18orf32, TERF2IP, EIF1,
TSLIG3B, HRNR, TOMM34, TMA7, TMEM50B, PGM1, NCOA3, TBL2, DNASE2, AAGAB, LAPTM4B, SNRPC, CTNNA1, LMCD1, ACTN1, TLCD5, XPO1, ATP5PB, TRIM5, NOL4L, ELP2, HACD1, PRDX3, ANAPC7, MSH2,
EEF1D, POLR2J3, DPH7, OLA1, EIF3I, PPIF, SLC41A1, CREB3L4, ATP5F1C, E2F4, ANKRD11, FOXP4, CTSC, LEPROT, SRSF2, SLU7, SMIM12, ZNF90, TTC31, PIF1, COMMD7, ILF2, SS18, ITGB1BP1, EZR,
SPRYD3, PNPO, CRTAC1, WAPL, RPL11, XPC, KDM4B, ACTR5, TPGS1, NDUFS2, UBQLN1, MRGBP, IQSEC1, PPP6R3, HJURP, LSM5, PCBP1, IDH1, ST20-MTHFS, NFKBIE, CCN2, MRPL18, CEP76, MUS81, TOR1B,
YBX3, ERH, MRM2, SIRT7, CEP104, ARPC3, EIPR1, SERINC3, RPL4, SIPA1L1, TUBA1B, FNTA, GLRX5, WASHC2A, NTAN1, SRSF9, GSTZ1, RAB32, RPL36AL, SLC61A1, SLC39A10, RBM15B, MN1, ELOVL5, ZNF529,
DCAF8, CDKN3, ZC3H11A, ZNF789, MNAT1, PSMD8, ZDHHC11, ANP32B, FHOD1, PTMA, BMS1, CNIH1, KRT10, ZNF580, DDB1, DDX54, ATRAID, ACSL1, TUBB6, NCAPD3, SAC3D1, HADHB, SRSF3, MAGEA6, EIF2S2,
TIMM29, RAN, ISCA1, FAM162A, TM2D3, PRKCH, MPC2, CASC3, TCEAL6, DNAJA1, COA5, HNRNPLL, CAP1, AFG3L2, RPL7A, AK5, AHCY, DYNC1LI1, CCT5, MPRIP, R3HDM1, MTHFD2, DCAF6, NSD3, COLEC12,
BRD3OS, LRRC37B, SPPL2A, MOB3C, RPL14, CMTM8, HINT1, PDGFA, SRSF1, MXI1, CNN3, S100A10, SFPQ, KCNMB4, LUC7L3, RC3H2, PSMD14, GPX1, MOB4, FAM241A, DNMT1, COMMD6, PPIA, HDHD5, EBNA1BP2,
LETMD1, HLA-B, PRDM11

Gene list: AF-80-GK24_0.1uM
Dose=0.1uM, cyclo[Abu-Sar-N(Me)xiIle-Val-N(Me)Leu-Ala-D-Ala-N(Me)Leu-N(Me)Leu-N(Me)Val-N(Me)Bmt(E)] (Novartis, 11722246)
Link: https://pubchem.ncbi.nlm.nih.gov/compound/11722246
